LJP009 MCF7 24H-vorinostat-10
Homo sapiens, Enrichr library LINCS L1000 Chem Pert

Set type: genes differentially expressed after treatment with a drug or compound
Resource: https://clue.io/

Up-regulated or higher (202):
AAMDC, ABCA7, ACLY, AKAP8L, ALDH3B1, ALDOA, ALDOC, AOX1, ARHGAP29, ARHGEF3, ASMTL, ATF3, ATG2A, ATP1B1, ATP2B1, ATP6V1D, BNIP3L, C7, CARMIL1, CASP7, CCNG2, CD47, CD55, CDKN1A, CDKN1C,
CEMIP2, CFD, CHI3L2, CHST12, CITED2, CKB, CLGN, COTL1, CPD, CPM, CPVL, CSRP1, CTSA, CTSC, CYB5A, DAB2, DDIT4, DHRS2, DMXL2, DNAJB1, DUSP1, EGR1, EPHX1, ETV1, ETV5,
FADS1, FAM117A, FAM50A, FBLN5, FGF9, FGFR4, FLNA, FOLR1, FOS, FOXO4, FTH1, FXYD2, FYB1, GABARAPL1, GDE1, GLO1, GLRX, GM2A, GNAI2, GNB5, GNS, GRN, GSTA4, GSTP1, GULP1,
H1-2, H2AC6, H4C8, HDAC1, HDAC6, HMGCS1, HMOX1, ID2, IDH1, IDI1, IFI30, IFI6, IFT57, IL32, INSIG1, KLHL24, LGMN, LIMCH1, LPCAT1, LPIN1, MAGEA3, MAGEA6, MAGEB2, MAN2B1, MAOB,
MAPT, MCOLN1, ME1, MICB, MNDA, MSX1, MT1X, MT2A, MVP, MXI1, NCAM1, NDNF, NDRG1, NEU1, NFIL3, NFKBIA, NOSIP, NPC1, NPC2, NQO2, NR2F1, NRN1, OSMR, PALLD, PBXIP1,
PCDH9, PCSK1N, PEG10, PFKM, PIH1D1, PLA2G15, PLD3, PNMA1, POR, PRAF2, PRAME, PRDX1, PRKAR2B, PRSS21, PRSS8, PSAP, PSPH, PTGDS, RAB29, RABGAP1L, RAD9A, RGS2, RRAGD, RRAS, RTN3,
S100A4, SAT1, SC5D, SCD, SCGB1A1, SCPEP1, SEPHS2, SERPINE2, SFTPC, SH3BGRL3, SIX1, SKAP2, SKIC2, SLC15A2, SLC16A6, SLC2A3, SLC2A5, SLC6A8, SLC7A7, SPINK2, SQSTM1, SRGN, STOM, STX1A, STXBP1,
SYT17, TAX1BP1, TCIM, TCTA, TFAP2B, TFPI, TKTL1, TM7SF2, TNFSF10, TNFSF9, TPP1, TRAFD1, TRAK2, TSPAN3, TSPAN4, TSPYL2, TUBB2B, TXNRD1, UCP2, VCL, WDTC1, WFDC2, WIPI1, WLS, WNT5A,
YPEL5, ZDHHC11

Down-regulated or lower (168):
UGDH, KRT19, TACSTD2, SCUBE2, MGP, MYB, CXCL14, DBF4, CCNB2, WEE1, MRPL15, PKP1, MYC, KRT14, HMGB2, ANP32B, SERPINA3, TP53, PCBD1, MYBL1, SPDEF, BDH1, NEFL, YWHAE, PSD3,
MKI67, CDH1, PRSS23, TRAF3IP2, ITGB5, FXYD3, FXN, NUSAP1, RIOX2, IGL, CD44, RAB25, GPX2, HPGD, GTSE1, FST, INPP4B, BIRC5, POSTN, MAL, GALNT3, ERBB3, MCM5, TPBG, FABP5,
PTX3, NBN, UCK2, CXCL12, RRM2, UBE2C, SCGB2A2, HMGCS2, SRSF7, FHL2, SREK1, HMMR, ANK3, ADH1C, MYO5C, KIF11, CDC20, IGF1R, NETO2, CA12, TFF1, IGFBP2, DCTD, XIST, DCK,
MARCKS, PAICS, AUTS2, LMNB1, IGFBP7, PLAT, HOXB2, CDK1, MZT2A, NSMAF, IVL, ESRP1, CCNA2, CDCA4, MICALL1, HDGFL3, PDLIM4, MLPH, MGMT, ASPM, EREG, HJURP, DENND1B, LPAR6, ENPP2,
ADIRF, TOP2A, NANOG, UFC1, GATA3, P4HTM, PBX1, HELLS, HNRNPH1, TFF3, PARP2, SFRP1, DST, FGFBP1, ZFP36L2, SERPINA6, FZD10, MAFF, TSKU, NPY1R, ESR1, POLE2, SPARC, ZWINT, CENPU,
TPX2, MINDY1, FKBP11, XBP1, ST14, NET1, PLK1, ADI1, FOXM1, GINS2, RGS5, KANK1, SLC2A10, YKT6, HSPA8, HNRNPA3, KIF20A, PDLIM1, SPARCL1, CPE, GJA1, EIF5, TLCD3A, SERPINA1, RIPK2,
DLGAP5, CDC42, TMPO, IGFBP4, MREG, IL1RN, BCLAF1, DKK1, ARHGDIA, AZGP1, ECPAS, ALDH3A1, PCLAF, MYOF, GINS1, MTHFD1, C2CD5, LAMP5
